Organism: Homo sapiens
Source: Harmonizome dataset CM4AI KOLF21J CRISPRi Gene Perturbation Atlas
Set type: gene perturbation
Association: gene-gene perturbation associations by differential expression of gene A following perturbation of gene B
Measurement: gene expression by RNA-seq

Increased expression (240):
DNAJB13, CSTL1, PTGER1, AQP9, OSTN, FOSB, GPR83, OR2A5, CLRN1, CXCR4, LILRB3, NNMT, PRR18, PECAM1, GPR26, CD48, COXFA4L2, AMBP, ATOH7, LAMB3, GMNC, GOLGA6C, SERPINB8, LRRC8C-DT, MEIG1,
GSDMA, PPBP, TRIM15, OLFM4, DNASE1L2, HP1BP3, NDST4, PAX5, PCDHB8, DGAT2L6, HGS, PAX2, SKOR1, GSTM5, CNTNAP4, TAS2R1, KCNE4, CRH, OCSTAMP, DPPA3, DLL4, LONRF3, S100A5, HBZ, LGALS9,
KHDC3L, MS4A14, USP50, SLC39A4, TRIM77, SSMEM1, SLC39A2, PTGFR, POSTN, TRPV6, ABCG5, TNFRSF9, SP6, OR8A1, PVRIG, MYH7, ACER1, DUSP8, LMNTD1, TSPAN8, GATA3, LGSN, PLEK2, C6, CD300LF,
OTOS, PTH1R, H3-7, MAJIN, ALKAL1, CAVIN4, SMIM40, CCN3, SELE, TMOD4, ALDOB, TACR2, MS4A13, CCR8, HABP2, MYBPHL, GCLC, TNFRSF13B, CDH5, SCG2, SLC26A9, ALOX15, SLC46A2, FAM3D, LOC390937,
OR2A1, SPDYA, KCNT1, AWAT1, CBLN2, HPR, NXPE2, CFAP99, LIPC, RS1, N4BP2, MYL4, MAEL, EHF, UBQLNL, BTNL2, CRYBB2, CTAGE4, NANOGNB, ZNF787, BPIFB1, EBLN1, CDC20B, EDN3, FCN1,
CLEC4D, HS3ST6, STAB1, CCDC7, CFH, RAD21L1, OR56A3, GOLGA6B, F2RL2, AKNAD1, RGS4, SERPINB7, PLA2G2C, ACACA, IL24, LMX1A, NPM2, VMO1, UBXN10, NTN5, DMRT2, PSKH2, C2CD4B, P2RX1, PDZRN4,
TTC16, ADGRL3, LY96, SLC4A1, GOLGA8R, CARNS1, PTCRA, CYP4B1, NPR3, TMPRSS15, GALP, TEX38, PITX3, IRX1, TEX36, ADRA1B, TTC36, OR10G3, CACNG3, PRAP1, CD80, GPBAR1, CIB4, TNFSF4, ADGRF4,
VTCN1, ITIH2, GTF2A1, NFAT5, GPAT2, ST8SIA4, CHRNA10, WFDC11, SPRED2, FAAP100, SERF1B, SLC9A2, C11orf91, ADRA2B, ZGLP1, CCSAP, SCNN1B, ARFIP2, THOC1, HERC6, CBFA2T3, HJV, ETV4, VAMP1, PLLP,
ATG3, HEG1, BTNL9, SGCG, DNMT3A, NCAPG2, ORC3, NSG2, SLC2A4, PNMA2, CLDN15, CELSR3, GPRIN1, NRIP1, ARHGAP28, ACE, TBC1D25, RAPGEFL1, WDTC1, SMDT1, INVS, SLC22A3, CAV3, NAA10, TAGLN,
C1orf74, CRYBB1, FGFRL1, SHANK3, C2CD5, CC2D1A, BARD1, SPATA21, PPIG, MPP3, H2BC11, CSNK1G2, MAPK8, ZNF268, DELE1

Decreased expression (100):
ABCC2, LRRC4, PDLIM3, SFRP5, TAC1, HINT1, HIVEP3, ZNF285, TERT, ADAT2, CNTN2, FAAP24, ATP5MK, MFF, EHBP1, AADACL3, ZNF761, ITIH6, LGALS4, MEI1, ZNF792, RASSF9, CYP26A1, SPMIP11, PLEKHM3,
TTC21A, LOC124904542, GK5, PKD2L1, RASD1, SAMD15, RASAL3, SCN10A, TLE6, PCDHB14, PCDHA7, ELF4, EGFLAM, CIMAP2, DNAJB7, PHOSPHO1, CMTM2, ZDHHC11B, ANKRD61, PLET1, OPRK1, ZBED6, C10orf105, CFD, ASCL2,
SIDT1, NRSN1, CITED4, BLACAT1, HYCC2, FRMD6, OR2H2, CYP2C8, NAT2, ABLIM2, PSMB3, STYXL1, RNASE1, AGGF1, TRPM6, OTUD4, SLC16A13, TTLL1, EXOSC2, LLGL1, PEX1, PPA1, SLC12A2, MID1, CCDC51,
SPDYE18, FCF1, PBK, RPGRIP1, STAMBPL1, ZNF154, PCP4, API5, USP13, TINF2, SLC16A12, GLIS2, PPP4R2, SLC33A1, TMEM222, APOLD1, DOHH, NPDC1, SRD5A1, C2orf80, AVIL, CCDC149, CCDC63, NHEJ1, VRTN

Gene set: TFEC
transcription factor EC. This gene encodes a member of the micropthalmia (MiT) family of basic helix-loop-helix leucine zipper transcription factors. MiT transcription factors regulate the expression of target genes by binding to E-box recognition sequences as homo- or heterodimers, and play roles in multiple cellular processes including survival, growth and differentiation. The encoded protein is a transcriptional activator of the nonmuscle myosin II heavy chain-A gene, and may also co-regulate target genes in osteoclasts as a heterodimer with micropthalmia-associated transcription factor. Alternatively spliced transcript variants encoding multiple isoforms have been observed for this gene. [provided by RefSeq, Sep 2011] (NCBI Entrez Gene Database, 22797)
